# BRD-K10705233_GW405833 hydrochloride_SKLU1_6.0_h_40.0_um

Organism: Homo sapiens
Source: Harmonizome dataset LINCS L1000 CMAP Signatures of Differentially Expressed Genes for Small Molecules
Set type: small molecule perturbation
Association: gene-small molecule associations by differential expression of gene following small molecule perturbation
Measurement: gene expression by L1000 assay

Increased expression (79):
1060P11.3, ADAM10, ADIPOQ, ANPEP, ARMCX3, ASS1, ATF3, CA12, CBS, CCR7, CDKN1A, CHI3L1, CHRDL1, COL15A1, CXCL12, CYTIP, DNAJB9, DOK5, DUSP6, EPAS1, FBXL12, FKBP11, G0S2, GFPT1, GPM6B,
GPR171, HERPUD1, HK2, HLA-DQA1, HLA-DQB1, HMOX1, HOOK2, HSP90B1, HSPA13, IDH2, IKZF1, IL7R, INAVA, KCTD14, KLF4, KRT14, KRT6B, LBP, LRRC41, MAGEA3, MAN1A1, MX1, NAMPT, NANOG, NFIL3,
NGRN, NPC1, PAEP, PDE4A, PDGFRA, PDZK1IP1, PLAT, PPP1R16B, PTK2, PTN, PTPRC, RASGRP1, RCBTB2, RTN2, SCNN1A, SERPINB2, SFRP1, SQOR, STC1, TF, THBS1, THBS2, THY1, TMEM35A, TPBG,
TSC22D3, UPP1, VCAN, ZNF586

Decreased expression (57):
ATP6V0E2, CLIC4, NEDD9, PRPF4, PAICS, HSPA8, CCDC92, TESC, ELANE, POLR2I, FCGBP, AMACR, PLS1, KANK2, PDHX, HEXIM1, TNFAIP6, STK39, COMMD3, COL4A2, CYB5A, PPP2R3C, MYO6, GPX2, ATP1B1,
COL3A1, SLC4A4, CCNB2, ANKRD10, MAP7, TNFAIP2, ALDH1A1, RFC2, AUTS2, PMM2, CYBA, CCND1, PRKAR2A, CSTF3, CAT, ACSL5, COASY, CTSZ, TLE1, LGR5, GTF2H5, OAT, HSPA4L, FABP5, MXRA7,
SRSF3, RAB4A, BIK, GADD45B, CST1, CPVL, MMP7
